Organism: Rattus norvegicus
Source: Enrichr library TG GATES 2020
Set type: genes differentially expressed in rat or human cells and tissues after a compound
Resource: https://toxico.nibiohn.go.jp/english/

Genes (180):
Abcc2, Abhd5, Acacb, Acadsb, Acmsd, Acsm5, Adh4, Adss1, Agpat2, Akr7a3, Alas1, Aopep, Por, Arl11, Atp1b1, B4galnt1, Bcar3, Bdh1, Bkgd, C5l1, Ca8, Ccnd1, Cd38, Cdc42ep4, Cdc50b,
Cgn, Chac2, Chmp4c, Cnn3, Coq8a, Cpne8, Cpt1a, Crebzf, Cryl1, Crym, Csrp1, Cth, Cux2, Cxcl1, Cxcl12, Cyp1a1, Cyp1a2, Dhfr, Dhrs3, Dsc2, Dusp6, Edem1, Ehhadh, Enpp2, Entpd5,
Ephx1, Epm2aip1, Fabp7, Fads1, Fam89a, Fbxo4, Fgf1, Fkbp5, Gbp2, Gbp7, Gclm, Gfra3, Golm1, Got1, Gpm6a, Gpt2, Grem2, Gstt2, H6pd, Hdac2, Hddc3, Hes6, Hjv, Homer1, Hycc2,
Id4, Ier2, Ier3, Ifgga2l1, Ifrd1, Il1r1, Ildr2, Irak3, Irs2, Junb, Klf10, Klf11, Kyat1, L3hypdh, Lasp1, Lgals8, Lig3, Lims2, LOC100910424, LOC100911030, LOC100912041, Lrrfip1, Lyst, Mgll, Mgp,
Mmp14, Myo1b, Myorg, N4bp2l1, Nat8, Nat8f4, Nat8f5, Nectin2, Nedd9, Nfil3, Nnmt, Noct, Nqo1, Nrep, Ntmt1, Nudt4, Ogt, Osbpl11, Paqr7, Pcsk6, Per2, Phldb2, Phtf1, Pkdcc, Pkp4,
Pla2g12a, Plin3, Plpp3, Plxnb1, Pnisr, Pnn, Polg2, Procr, Prps1, Prxl2b, Psmb9, Ptprf, Pxylp1, Rarb, Rarres1, Rasgef1b, Rassf6, Rbm33, Rcan2, Retreg1, RGD1559600, Rgs4, Rnf170, Rogdi, Sall1,
Scarb1, Scly, Sdf2l1, Sgpl1, Sh3bgrl3, Slc13a4, Slc16a10, Slc35d2, Slc41a3, Slc43a1, Slc44a1, Slco1a4, Sorl1, Spag9, St13, Stac3, Sult1c2a, Tcea3, Tmem131, Tmem144, Trim24, TRIM34B, Trim5, Tsc22d1, Ubash3a,
Ugt2b34l1, Wasl, Xiap, ZFP750, Zmym4

Set: 9hr tacrine
